# Digitoxin_KATO III

Organism: Homo sapiens
Source: Harmonizome dataset Tahoe Therapeutics Tahoe 100M Perturbation Atlas
Set type: drug perturbation
Association: gene-drug perturbation associations by differential expression of gene following drug perturbation
Measurement: gene expression by RNA-seq

Digitoxin perturbation in KATO III cell line (Tahoe Therapeutics)

Increased expression (100):
- FGFR2 (fibroblast growth factor receptor 2)
- CTNNB1 (catenin beta 1)
- NPSR1 (neuropeptide S receptor 1)
- UBC (ubiquitin C)
- PTMA (prothymosin alpha)
- HSP90AB1 (heat shock protein 90 alpha family class B member 1)
- LUC7L3 (LUC7 like 3 pre-mRNA splicing factor)
- GMDS (GDP-mannose 4,6-dehydratase)
- ARL6IP1 (ARL6 interacting reticulophagy regulator 1)
- DSCAM (DS cell adhesion molecule)
- AHR (aryl hydrocarbon receptor)
- PDIA4 (protein disulfide isomerase family A member 4)
- KRT8 (keratin 8)
- APLP2 (amyloid beta precursor like protein 2)
- POTEF (POTE ankyrin domain family member F)
- ATF7IP2 (activating transcription factor 7 interacting protein 2)
- HSPA5 (heat shock protein family A (Hsp70) member 5)
- TMSB10 (thymosin beta 10)
- PABPC1 (poly(A) binding protein cytoplasmic 1)
- CTNNA1 (catenin alpha 1)
- P4HB (prolyl 4-hydroxylase subunit beta)
- HNRNPA2B1 (heterogeneous nuclear ribonucleoprotein A2/B1)
- ANLN (anillin, actin binding protein)
- RBM39 (RNA binding motif protein 39)
- PCBP2 (poly(rC) binding protein 2)
- ARGLU1 (arginine and glutamate rich 1)
- ZNF207 (zinc finger protein 207)
- MGAM2 (maltase-glucoamylase 2 (putative))
- GOLGA4 (golgin A4)
- TRA2A (transformer 2 alpha homolog)
- RLF (RLF zinc finger)
- TRIM31 (tripartite motif containing 31)
- ARHGAP32 (Rho GTPase activating protein 32)
- KRT17 (keratin 17)
- SIK3 (SIK family kinase 3)
- PDIA6 (protein disulfide isomerase family A member 6)
- POF1B (POF1B actin binding protein)
- BIRC3 (baculoviral IAP repeat containing 3)
- HMGCS1 (3-hydroxy-3-methylglutaryl-CoA synthase 1)
- CNOT1 (CCR4-NOT transcription complex subunit 1)
- SRRM2 (serine/arginine repetitive matrix 2)
- FLNB (filamin B)
- CTNND1 (catenin delta 1)
- SLC38A2 (solute carrier family 38 member 2)
- PUM2 (pumilio RNA binding family member 2)
- BCLAF1 (BCL2 associated transcription factor 1)
- VMP1 (vacuole membrane protein 1)
- SLC7A11 (solute carrier family 7 member 11)
- CCNL1 (cyclin L1)
- CALU (calumenin)
- CADPS2 (calcium dependent secretion activator 2)
- MYH9 (myosin heavy chain 9)
- MBNL2 (muscleblind like splicing regulator 2)
- FAT1 (FAT atypical cadherin 1)
- GARS1 (glycyl-tRNA synthetase 1)
- FAM135A (family with sequence similarity 135 member A)
- DSPP (dentin sialophosphoprotein)
- FNDC3B (fibronectin type III domain containing 3B)
- EIF4A2 (eukaryotic translation initiation factor 4A2)
- NBAS (NBAS subunit of NRZ tethering complex)
- FXR1 (FMR1 autosomal homolog 1)
- ZCCHC7 (zinc finger CCHC-type containing 7)
- MKLN1 (muskelin 1)
- RPS27A (ribosomal protein S27a)
- SHROOM3 (shroom family member 3)
- MBNL1 (muscleblind like splicing regulator 1)
- WAC (WW domain containing adaptor with coiled-coil)
- SYNE2 (spectrin repeat containing nuclear envelope protein 2)
- TNIK (TRAF2 and NCK interacting kinase)
- SEC31A (SEC31 homolog A, COPII component)
- CD46 (CD46 molecule)
- PDIA3 (protein disulfide isomerase family A member 3)
- TOP1 (DNA topoisomerase I)
- SLCO1B3 (solute carrier organic anion transporter family member 1B3)
- HNRNPH1 (heterogeneous nuclear ribonucleoprotein H1)
- ACTN4 (actinin alpha 4)
- TOP2A (DNA topoisomerase II alpha)
- HNRNPDL (heterogeneous nuclear ribonucleoprotein D like)
- DLG1 (discs large MAGUK scaffold protein 1)
- ASNS (asparagine synthetase (glutamine-hydrolyzing))
- PTPRN2 (protein tyrosine phosphatase receptor type N2)
- SRSF1 (serine and arginine rich splicing factor 1)
- CALR (calreticulin)
- FDFT1 (farnesyl-diphosphate farnesyltransferase 1)
- RAB1A (RAB1A, member RAS oncogene family)
- PUM1 (pumilio RNA binding family member 1)
- TNKS (tankyrase)
- ENO1 (enolase 1)
- PAPOLA (poly(A) polymerase alpha)
- USP9X (ubiquitin specific peptidase 9 X-linked)
- BRD2 (bromodomain containing 2)
- RALGAPA2 (Ral GTPase activating protein catalytic subunit alpha 2)
- ADAM10 (ADAM metallopeptidase domain 10)
- TAF15 (TATA-box binding protein associated factor 15)
- PTPRK (protein tyrosine phosphatase receptor type K)
- ANXA3 (annexin A3)
- TXNRD1 (thioredoxin reductase 1)
- IARS1 (isoleucyl-tRNA synthetase 1)
- ETNK1 (ethanolamine kinase 1)
- PTK2 (protein tyrosine kinase 2)

Decreased expression (100):
TPT1 RPL35A LOC102724023 NDRG1 GAPDH TM4SF1 RPS6 ITGA6 LCN2 SOX4 S100A10 KLF5 TMSB4X AGR2 MMP1 ASPH RPL19 RPS25 SLC38A1 NCEH1 S100A11 H1-0 ZMYND8 PGK1 RPLP0
EIF1 BACE2 HLA-C JUN SNX9 TFRC FTL S100P MAML2 KPNB1 AGR3 DST RPS8 TXNIP RPL38 ERRFI1 IFI6 IFITM3 RPS2 RPL11 ATP1B1 S100A6 HLA-A RPL34 DDIT4
MTUS1 IGF2BP2 CUX1 CD63 NEDD9 IL1RAP EXPH5 STAT1 ARF1 HSPD1 RPS29 PPDPF RPL30 DYNLT3 EGFR H3-3B RNASET2 DLC1 P4HA1 TNFRSF10D IRF2BP2 SEC61G AREG RPS19 CCND1
TAS2R14 NEDD4L DUSP6 ZFHX3 VDAC1 YWHAZ WWOX HLA-E RAD51B PRAG1 YWHAB RPL32 ATF5 CEACAM1 EGLN3 ITGA2 JMJD1C ERO1A NOP56 MARCKS RPS20 RPS24 ISG15 SMURF1 RPLP1
